# ISCA1

Organism: Homo sapiens
Source: CM4AI KOLF21J CRISPRi Gene Perturbation Atlas, Harmonizome

Up-regulated genes (187):
ABCB4, ADGRE3, AKR7A3, AMIGO1, ANKRD12, ARSI, ATP6V1C2, B3GALT2, B4GALNT2, BIRC3, BMP8B, BNIP5, BPIFC, BSND, BTLA, C1orf146, C4orf36, CABCOCO1, CCNB1, CCNYL1, CD274, CD320, CD5, CDS1, CDYL,
CIITA, CLEC2B, CLXN, CMPK2, COL16A1, COX4I2, CPHXL2, CRYBG3, CXCL14, DBX2, DEFB107B, DIPK2B, DPH3, DPRX, DRD2, EMILIN1, F2RL3, FAM153A, FAM216B, FCER2, FGF16, FOLR1, FOSB, FTL, GABRG2,
GAS2L1, GBA3, GBP4, GDPD3, GDPD4, GIPC2, GJA4, GLRA2, GNPTAB, GNRHR, GPD1, GPR22, GPR37L1, GPRC5A, GRM2, GRM6, GSC, GZMM, HBA1, HCRTR2, HPX, IFRD1, IL22RA1, IRX1, IRX4,
ITGA6, ITGB7, ITGBL1, IZUMO4, JAML, KCNJ6, KCNK9, KL, LANCL3, LCN2, LOXL4, LRRC56, LRRIQ4, LY96, MAMDC4, MAPRE3, MCEMP1, MEI4, MEPE, METTL25B, MFSD12, MMP13, MOG, MORN5, NEBL,
NEMP1, NFAM1, NKX6-2, NLRP14, NR1I2, NUTM2A, OAS3, ODAPH, OPRL1, OR52A5, OVOL1, PCDHB13, PIAS2, PIWIL3, PKHD1L1, PLA1A, PLB1, PMP2, PNLIPRP1, PNLIPRP2, PODNL1, POMC, PPP1R1B, PPP1R27, PRDM13,
PRRT4, PTGDR, RBBP4, RIMBP2, RIPPLY2, RLBP1, RNF39, ROPN1L, RPL5, RPS16, RSPH10B, SACK1A, SALL3, SCG2, SCNN1G, SEMA4F, SERPINE3, SIRAL2, SLAMF1, SLC10A6, SLC38A12, SLC4A1, SLC6A20, SLC9C2, SOSTDC1,
SOWAHB, SP140, SPEF1, SPINK6, SPNS3, SPRN, STAB2, STPG3, STX11, SYNGR4, TAF7L, TAFA3, TCAF2, TCF21, TCOF1, TLE5, TMEM191B, TNFSF4, TNS4, TPP2, TPRN, TPRX2, TRPV2, TTC29, TTC8,
UGP2, UQCC5, USP8, VSX2, WDR93, WFDC10A, WNT1, YIPF7, YY2, ZG16B, ZMYND10, ZNF726
